# JAS07-003

Organism: Homo sapiens
Source: Enrichr library LINCS L1000 Chem Pert Consensus Sigs
Set type: genes differentially expressed after treatment with a drug or compound
Resource: https://maayanlab.cloud/sigcom-lincs/#/Download

Up-regulated or higher (247):
ABCA2, ACTB, ADD1, ADGRG6, ADIRF, AHCYL1, AKAP10, ALCAM, ALDH1A3, AMOTL2, ANXA3, ANXA9, AOX1, APC2, APOD, AQP1, AREG, ARG1, ARHGAP29, ARHGEF7, ATP6V1D, AZGP1, BACE2, BEX1, BGN,
BICC1, BSPRY, CALCA, CALML3, CALML5, CASP2, CCN1, CCN2, CDH1, CDKN2D, CFD, CHIC2, CHST15, CILP, CLDN3, CLIC3, CNTN1, COL10A1, COL14A1, COMP, CRCT1, CRISPLD2, CRYAB, CRYBG1, CXCL12,
CXCL14, CXCL5, DACH1, DCN, DDIT4, DEFB1, DLD, DNAJA3, DNMBP, DPYSL3, DSC1, DSG1, DSP, DUSP5, E2F2, ECM1, EGR3, EIF5A, ENDOU, ENPP1, ENPP4, EPN2, EXPH5, FAAH, FADS2,
FBLN2, FBXW12, FGFR1, FLG, FLNB, FXYD2, G0S2, GAB2, GAL, GAS1, GAS7, GATA6, GATM, GEM, GJA1, GLDC, GLO1, GOLGA8H, GOLM1, GPATCH8, GPSM2, GRB14, HAL, HBB, HIP1R,
HMGCS1, HNRNPL, HOOK2, HOXA5, HSPB8, ID4, IFI6, IGF1, IGFBP4, IMPA2, INAVA, IRF7, ITGA7, KANK1, KAZN, KBTBD11, KCNJ16, KLK10, KLK11, KLK12, KLK5, KLK6, KLK7, KRT1, KRT14,
KRT23, LAMP1, LAMP5, LAT2, LCE2B, LIF, LRRC15, LRRC17, LSM5, LXN, LY6G6C, MAOB, MAP7, MARCKSL1, MLPH, MT1X, MTCL1, MTERF3, MXRA7, MYB, NAV2, NBEAL2, NFATC3, NFIB, NID2,
NNMT, NOTCH2, NOTCH2NLA, NPIPB3, NT5E, NUTF2, PDGFRA, PDGFRL, PDLIM2, PDLIM3, PDLIM5, PDZK1, PDZK1IP1, PERP, PHLDA1, PLA1A, PLAAT3, PLS3, PNMA2, PROM1, PRR7, PRSS3, PTGIS, QPCT, RAB25,
RAB8A, RASGRP2, RBM47, RBPMS, RNASE3, RNF167, RRAGD, S100A12, SCD5, SCGB1D2, SCGB2A2, SCRIB, SCUBE2, SDC4, SEMA4D, SERPINB2, SFRP4, SLC16A6, SLC17A3, SLC25A37, SLC3A1, SLC67A1, SLC75A1, SLC7A5, SLCO4A1,
SLURP1, SMAD3, SMCO4, SOX9, SPOCK1, SRPX, STK39, SULT1C2, SULT2B1, TACSTD2, TAF15, TES, TFF1, TFF3, TFPI2, TGM1, THBS2, TIMM9, TJP2, TLE2, TM7SF2, TM9SF3, TMEM63A, TMPRSS3, TNFAIP6,
TNFRSF10B, TNKS2, TOM1L1, TPD52, TTC39A, UPK1A, UPP1, VCAN, VDAC1, VGF, VTCN1, WWTR1, ZBTB18, ZBTB20, ZCCHC24, ZDHHC11, ZNF160, ZNF185, ZNF264, ZNF586, ZNF587, ZSCAN18

Down-regulated or lower (246):
A2M, ABCG2, ADAMDEC1, ADORA2B, AIM2, AIP, AKR1C1, AKR1C2, AKR1C3, ALDH1A1, ANGPT1, AP1S2, APOC1, AQP3, ARHGEF3, ARID5B, ARPP19, ASAP2, ASS1, ATG4A, ATG5, ATP2B1, ATRN, BCAP29, BRD2,
BTBD3, BTG3, C1QA, C1QB, CACNA2D2, CAMK2N1, CD14, CD163, CD164, CD27, CD3D, CD40, CD48, CD52, CD59, CDK6, CHGB, CHST1, CLCA4, CLEC2B, CLIC2, CLTB, CNOT4, CNR1, COL1A2,
COL4A5, COL4A6, COL7A1, COPS2, CROT, CTSS, CTSZ, CXADR, CXCL10, CXCL13, CXCL9, CYBRD1, DENND1B, DHRS9, DMD, DNAJA1, DOCK4, DPYD, DRC9, DSG3, DUSP2, DYRK3, DZIP1, EDN3, EFHC2,
EIF5B, ELL2, EMP1, EMX2, ENO2, EPAS1, ETHE1, FABP6, FBN2, FCGBP, FOLR1, FOXG1, FPR3, FTH1, FUCA1, FXYD5, FYB1, GABRE, GASK1B, GCHFR, GDE1, GGH, GIMAP6, GLUL, GNAS,
GPNMB, HEY1, HIPK3, HK2, HLA-DQA1, HOXD1, HPGD, HSPA8, ID1, ID3, IDO1, IER5, IGSF6, ITGA6, ITGB6, ITM2A, JUNB, KCNJ2, KCNN3, KCTD12, KLRB1, KRT6A, L1CAM, LAMP3, LGI1,
LIMS1, LMO4, LPAR6, LPXN, LRRN3, LTBP1, MAGEA10, MAGEA12, MAGEA3, MAGEA6, MAP2K6, MAPK6, MAST4, MBD2, MCM3AP, MDK, MECOM, MED6, MLF1, MMP1, MMP10, MMP12, MMP13, MMP9, MRTFB,
MS4A12, MSR1, NCK1, NCOA6, NELL2, NFYA, NPL, NUP153, ODC1, PBK, PDCD10, PDGFC, PDZD2, PEA15, PEG10, PFDN5, PIK3CA, PIP5K1B, PIR, PITX1, PLCB1, PLPPR4, POLR2I, POSTN, POU2AF1,
PRDX6, PRKACB, PRKCQ, PRSS12, PSME4, PTN, PTPN4, PTPRO, RBM34, RGCC, RGS13, ROBO1, RPRD1A, RSL1D1, RSL24D1, RUNX3, RYR1, SAMSN1, SCARB2, SDC2, SELENBP1, SELENOP, SELENOT, SERPINA1, SERPINF1,
SHC1, SIK1, SKP2, SLC16A1, SLC1A3, SLC2A1, SLC35G2, SLC39A8, SLC7A11, SLCO2B1, SLCO3A1, SLPI, SNX13, SOCS2, SOSTDC1, SPAG6, SPRED2, ST6GAL1, STAM, STEAP3, STMN2, STUB1, SULT1A1, SULT1A2, SUMO3,
TCIM, TFRC, TGFBI, TGFBR2, TM6SF1, TMEM47, TMPRSS4, TNFSF10, TNNC1, TOX, TPGS2, TRIM2, TXNDC9, USP7, WDR7, WFDC2, WT1, YIPF5, ZG16, ZIC1, ZNF331
